Gene list: Hesperidin_CHP-212
Species: Homo sapiens
Database: Harmonizome dataset Tahoe Therapeutics Tahoe 100M Perturbation Atlas
Description: Hesperidin perturbation in CHP-212 cell line (Tahoe Therapeutics)
Set type: drug perturbation
Association: gene-drug perturbation associations by differential expression of gene following drug perturbation
Measurement: gene expression by RNA-seq

Increased expression (100):
VCL EXT1 HELZ NALF1 NRG1 ZFAND3 CEMIP CADM1 NPM1 MACF1 MYH9 THSD4 TOP1 TRIO ACSL3 WDR43 PALM2AKAP2 VMP1 BCAT1 PCBP2 UBR5 ZC3H11A RBFOX2 LPP DYNC1H1
NBAS CCNL1 ZCCHC7 RNF213 HNRNPC PICALM CTNNB1 TLK2 NFAT5 MSI2 BBX LRPPRC HERC4 PLAT RAD23B CNOT1 CCNY RAD51B PITPNC1 AKT3 ANKRD17 BTAF1 ITGB1 TM9SF3 NCOR2
ITGAV GLS2 SMG7 SLITRK6 LSAMP ASAP1 PUM1 PTPRM SMAD3 DNM3 USP9X GPC5 CDH13 USP34 RBPJ PRKCA TTC3 SEPTIN9 KMT2E SLMAP LPIN1 TBC1D5 FMN1 GOLGB1 DHX9
CDC42BPA KDM6A FBXW7 WAC CANX ANTXR1 HNRNPA2B1 SYNCRIP AP3B1 LRP1B AHR CTNNA1 SETD2 EGFR SLC7A11 HNRNPDL RPTOR DYM CLTC THBS1 IL1RAPL1 CUL3 XPO1 STAU1 FAM107B

Decreased expression (100):
IGF2, GAPDH, DDX1, RPS6, SYT1, RPL35A, RPL38, RPLP1, RPL23, RPL19, VIM, TPT1, RPL34, HAND2, DCAF7, CD36, RPL31, PRRC2C, TOMM20, HSPA5, EIF1, RPS24, SOS1, UBE2O, GNAS,
SCAF11, PCDH9, TOP2A, RPS19, NUCKS1, RPL27, RPL26, ZBTB20, PTPRD, RPL13A, CENPF, LGR5, RPS2, TBX2, WDR45B, NME2, TMSB10, FOXP1, RPL37A, PTMA, CCAR1, MAP1B, POLR2A, KIF21A, RPS3,
RPL7, S100A9, TRIB2, AMOTL1, SEC23A, RPL12, S100A6, EYA1, UBR1, EIF5B, ARHGAP5, GCC2, RPS11, THOC2, PABPC1, NSD3, RALYL, MTHFD2, FTL, PFKFB4, PNISR, RPL28, PDE4D, RPL30, RACK1,
FAM13A, ZKSCAN1, ARF1, XRN1, MINDY2, PHIP, ZFP36L1, RPL11, RPL36A, IRF2BP2, PRKRIP1, FNBP1, LMNA, YEATS2, RPLP2, SCN9A, SCD, RPL36AL, RPS20, SLC25A36, RPL37, TBCK, CCNI, IER3, RPL4
